Set: felbinac-3398
Species: Homo sapiens
Database: Harmonizome dataset CMAP Signatures of Differentially Expressed Genes for Small Molecules
Set type: small molecule perturbation
Association: gene-small molecule associations by differential expression of gene following small molecule perturbation
Measurement: gene expression by microarray

Increased expression (98):
- ECE1 (endothelin converting enzyme 1)
- KCNMA1 (potassium calcium-activated channel subfamily M alpha 1)
- MAN2A2 (mannosidase alpha class 2A member 2)
- ERCC2 (ERCC excision repair 2, TFIIH core complex helicase subunit)
- RHOBTB2 (Rho related BTB domain containing 2)
- CALCR (calcitonin receptor)
- ESM1 (endothelial cell specific molecule 1)
- GALNT3 (polypeptide N-acetylgalactosaminyltransferase 3)
- XIAP (X-linked inhibitor of apoptosis)
- WNT16 (Wnt family member 16)
- DGCR8 (DGCR8 microprocessor complex subunit)
- RAB6B (RAB6B, member RAS oncogene family)
- MXRA8 (matrix remodeling associated 8)
- KCNAB2 (potassium voltage-gated channel subfamily A regulatory beta subunit 2)
- SENP7 (SUMO specific peptidase 7)
- ZNF646 (zinc finger protein 646)
- KDM4B (lysine demethylase 4B)
- SH3GL3 (SH3 domain containing GRB2 like 3, endophilin A3)
- WIZ (WIZ zinc finger)
- CAMK2B (calcium/calmodulin dependent protein kinase II beta)
- KRT16 (keratin 16)
- QTGAL (queuosine-tRNA galactosyltransferase)
- MRPL41 (mitochondrial ribosomal protein L41)
- MMP11 (matrix metallopeptidase 11)
- RFXAP (regulatory factor X associated protein)
- PRDX2 (peroxiredoxin 2)
- MAPKAPK2 (MAPK activated protein kinase 2)
- SERHL2 (serine hydrolase like 2)
- CACNA1I (calcium voltage-gated channel subunit alpha1 I)
- LRP4 (LDL receptor related protein 4)
- CT62 (cancer/testis associated 62)
- CLCN7 (Cl-/H+ antiporter 7)
- ARTN (artemin)
- ANO2 (anoctamin 2)
- PTHLH (parathyroid hormone like hormone)
- WNT6 (Wnt family member 6)
- COL7A1 (collagen type VII alpha 1 chain)
- PIPOX (pipecolic acid and sarcosine oxidase)
- FGF6 (fibroblast growth factor 6)
- PDHA2 (pyruvate dehydrogenase E1 subunit alpha 2)
- MST1 (macrophage stimulating 1)
- DNASE1 (deoxyribonuclease 1)
- PLEKHB1 (pleckstrin homology domain containing B1)
- PTGDS (prostaglandin D2 synthase)
- EFNB3 (ephrin B3)
- MEAK7 (MTOR associated protein MEAK7)
- IRF4 (interferon regulatory factor 4)
- CXCR4 (C-X-C motif chemokine receptor 4)
- F5 (coagulation factor V)
- ADGRL1 (adhesion G protein-coupled receptor L1)
- FRMD1 (FERM domain containing 1)
- EPB41L4B (erythrocyte membrane protein band 4.1 like 4B)
- ELAVL3 (ELAV like RNA binding protein 3)
- FHL1 (four and a half LIM domains 1)
- HHLA1 (HHLA1 neighbor of OC90)
- PVR (PVR cell adhesion molecule)
- HSF2BP (heat shock transcription factor 2 binding protein)
- NDUFA2 (NADH:ubiquinone oxidoreductase subunit A2)
- TRIM29 (tripartite motif containing 29)
- PAPPA2 (pappalysin 2)
- NNAT (neuronatin)
- IL17RC (interleukin 17 receptor C)
- MIER2 (MIER family member 2)
- GPR3 (G protein-coupled receptor 3)
- RPS2 (ribosomal protein S2)
- SLC7A1 (solute carrier family 7 member 1)
- ZNF362 (zinc finger protein 362)
- SBF1 (SET binding factor 1)
- TJAP1 (tight junction associated protein 1)
- FGFR1 (fibroblast growth factor receptor 1)
- KCNS1 (potassium voltage-gated channel modifier subfamily S member 1)
- MX1 (MX dynamin like GTPase 1)
- ARVCF (ARVCF delta catenin family member)
- ZFP64 (ZFP64 zinc finger protein)
- MGAT2 (alpha-1,6-mannosyl-glycoprotein 2-beta-N-acetylglucosaminyltransferase)
- KCNMB3 (potassium calcium-activated channel subfamily M regulatory beta subunit 3)
- ZNF358 (zinc finger protein 358)
- CHRNB1 (cholinergic receptor nicotinic beta 1 subunit)
- KRT17 (keratin 17)
- PAX8 (paired box 8)
- EMP1 (epithelial membrane protein 1)
- DLL3 (delta like canonical Notch ligand 3)
- RGS14 (regulator of G protein signaling 14)
- C10orf95 (chromosome 10 open reading frame 95)
- KAZALD1 (Kazal type serine peptidase inhibitor domain 1)
- TBXA2R (thromboxane A2 receptor)
- RECQL5 (RecQ like helicase 5)
- GYG2 (glycogenin 2)
- PTK2B (protein tyrosine kinase 2 beta)
- OGDHL (oxoglutarate dehydrogenase L)
- ATP1A2 (ATPase Na+/K+ transporting subunit alpha 2)
- ZNF76 (zinc finger protein 76)
- BBLN (bublin coiled coil protein)
- HIPK2 (homeodomain interacting protein kinase 2)
- CCDC71 (coiled-coil domain containing 71)
- CEACAM4 (CEA cell adhesion molecule 4)
- HKDC1 (hexokinase domain containing 1)
- ATG10 (autophagy related 10)

Decreased expression (97):
A2M ACTL8 ADH7 AKR1B1 ALPK1 ANKH APLP1 ARHGEF28 ARHGEF6 ATAT1 BICRA C1QB C3 C5AR1 C8orf44 CCNK CD82 CLEC4E CLGN CNR2 CTSF CYP4F11 DEAF1 DENND5B DFFB
DNAI4 DRC9 ELOA2 EMCN FAM110B FKBP1B FSCN3 GADD45G GASK1B GLRA1 GPR21 GPR27 GPRIN2 HERC5 HOXC5 HOXC8 IDI2-AS1 IMPG2 ITM2C KANSL1L KIF13A KIT KLF7 LINC03124 LLPH
LY86 MAGEA5P MAPK10 MUL1 OCLM OVOL1 PDE12 PDE6B PEX26 PICK1 PIK3R5 PIM2 PLTP PPP1R9A PRELID3A QPCT RGL1 RNF122 RPL10L SAYSD1 SELL SLC16A4 SLC9A7 SPRR2B STRN
STX1A SUZ12P1 TAS2R10 TDRD12 THRB TLR5 TM4SF4 TMEM120B TMPRSS4 TYRP1 UPK2 WDR62 WDR76 XYLT1 YARS2 ZBTB22 ZFP37 ZNF10 ZNF205 ZNF423 ZNF552 ZSWIM1
